Set: LJP006 MCF10A 3H-selumetinib-0.37
Species: Homo sapiens
Database: Enrichr library LINCS L1000 Chem Pert
Set type: genes differentially expressed after treatment with a drug or compound
Resource: https://clue.io/

Up-regulated or higher (49):
ID2, TSC22D3, ALDH1A1, CD40, CDKN2C, TMT1A, PLCB1, ZFPM2, CLU, MATN2, CYP4B1, CXCL12, PEG3, PLAGL1, COQ8A, MAGEA3, QPRT, SPRR3, ITM2A, NMU, SATB1, KRT13, CDKN1C, IDO1, HOXC6,
XIST, MAGEA6, SELENOP, TUBA1A, TCF4, SDC2, EMX2, OSR2, GLUL, ID1, HSPB8, TYMP, RPS27L, UCP2, NUPR1, MAGEA12, GATA2, H4C3, GPNMB, IDH2, TXNIP, CRYAB, TRIM29, RGS2

Down-regulated or lower (75):
- ACTN1 (actinin alpha 1)
- ADORA2B (adenosine A2b receptor)
- ALDH1A3 (aldehyde dehydrogenase 1 family member A3)
- AMIGO2 (adhesion molecule with Ig like domain 2)
- AREG (amphiregulin)
- ARFIP2 (ARF interacting protein 2)
- ARHGEF2 (Rho/Rac guanine nucleotide exchange factor 2)
- ATP2B1 (ATPase plasma membrane Ca2+ transporting 1)
- BHLHE40 (basic helix-loop-helix family member e40)
- CCL20 (C-C motif chemokine ligand 20)
- CEACAM1 (CEA cell adhesion molecule 1)
- CEACAM6 (CEA cell adhesion molecule 6)
- CEACAM8 (CEA cell adhesion molecule 8)
- CXCL1 (C-X-C motif chemokine ligand 1)
- CXCL8 (C-X-C motif chemokine ligand 8)
- DDX3Y (DEAD-box helicase 3 Y-linked)
- DEFA4 (defensin alpha 4)
- DUSP4 (dual specificity phosphatase 4)
- DUSP5 (dual specificity phosphatase 5)
- DUSP6 (dual specificity phosphatase 6)
- EFNB2 (ephrin B2)
- EGR1 (early growth response 1)
- EGR2 (early growth response 2)
- EGR3 (early growth response 3)
- EIF1AY (eukaryotic translation initiation factor 1A Y-linked)
- ELK3 (ETS transcription factor ELK3)
- ELOVL5 (ELOVL fatty acid elongase 5)
- ENC1 (ectodermal-neural cortex 1)
- EPHA2 (EPH receptor A2)
- EREG (epiregulin)
- FABP4 (fatty acid binding protein 4)
- FOSL1 (FOS like 1, AP-1 transcription factor subunit)
- HBEGF (heparin binding EGF like growth factor)
- HES1 (hes family bHLH transcription factor 1)
- HMGA2 (high mobility group AT-hook 2)
- HOMER1 (homer scaffold protein 1)
- HOPX (HOP homeobox)
- IER2 (immediate early response 2)
- IER3 (immediate early response 3)
- IFI6 (interferon alpha inducible protein 6)
- IFITM1 (interferon induced transmembrane protein 1)
- IGL (immunoglobulin lambda locus)
- IL4R (interleukin 4 receptor)
- JMJD6 (jumonji domain containing 6, arginine demethylase and lysine hydroxylase)
- KDM5D (lysine demethylase 5D)
- KYNU (kynureninase)
- LDLR (low density lipoprotein receptor)
- LIF (LIF interleukin 6 family cytokine)
- LTF (lactotransferrin)
- MAFF (MAF bZIP transcription factor F)
- MET (MET proto-oncogene, receptor tyrosine kinase)
- MICAL2 (microtubule associated monooxygenase, calponin and LIM domain containing 2)
- MLPH (melanophilin)
- MYC (MYC proto-oncogene, bHLH transcription factor)
- NRIP1 (nuclear receptor interacting protein 1)
- NT5E (5'-nucleotidase ecto)
- OSMR (oncostatin M receptor)
- PHLDA1 (pleckstrin homology like domain family A member 1)
- PHLDA2 (pleckstrin homology like domain family A member 2)
- POPDC3 (popeye domain cAMP effector 3)
- RGS20 (regulator of G protein signaling 20)
- S100A12 (S100 calcium binding protein A12)
- SNAP25 (synaptosome associated protein 25)
- SORL1 (sortilin related receptor 1)
- SOX9 (SRY-box transcription factor 9)
- SPINK2 (serine peptidase inhibitor Kazal type 2)
- SPRY1 (sprouty RTK signaling antagonist 1)
- SPRY2 (sprouty RTK signaling antagonist 2)
- SPRY4 (sprouty RTK signaling antagonist 4)
- SRSF6 (serine and arginine rich splicing factor 6)
- STC2 (stanniocalcin 2)
- STX1A (syntaxin 1A)
- TFRC (transferrin receptor)
- TPD52 (tumor protein D52)
- ZNF281 (zinc finger protein 281)
